Organism: Homo sapiens
Source: Harmonizome dataset Tahoe Therapeutics Tahoe 100M Perturbation Atlas
Set type: drug perturbation
Association: gene-drug perturbation associations by differential expression of gene following drug perturbation
Measurement: gene expression by RNA-seq

Increased expression (100):
- AKAP12 (A-kinase anchoring protein 12)
- STC2 (stanniocalcin 2)
- HIPK2 (homeodomain interacting protein kinase 2)
- GLUL (glutamate-ammonia ligase)
- VEGFA (vascular endothelial growth factor A)
- MT2A (metallothionein 2A)
- ZSWIM6 (zinc finger SWIM-type containing 6)
- ANKRD28 (ankyrin repeat domain 28)
- NRG1 (neuregulin 1)
- MCL1 (MCL1 apoptosis regulator, BCL2 family member)
- IRS2 (insulin receptor substrate 2)
- INTS6 (integrator complex subunit 6)
- FN1 (fibronectin 1)
- WSB1 (WD repeat and SOCS box containing 1)
- HERC4 (HECT and RLD domain containing E3 ubiquitin protein ligase 4)
- CSNK1A1 (casein kinase 1 alpha 1)
- SLC38A2 (solute carrier family 38 member 2)
- APLP2 (amyloid beta precursor like protein 2)
- MLPH (melanophilin)
- HNRNPH1 (heterogeneous nuclear ribonucleoprotein H1)
- MACF1 (microtubule actin crosslinking factor 1)
- CRIM1 (cysteine rich transmembrane BMP regulator 1)
- HIVEP2 (HIVEP zinc finger 2)
- FLNA (filamin A)
- LMNA (lamin A/C)
- EZR (ezrin)
- AEBP2 (AE binding protein 2)
- B2M (beta-2-microglobulin)
- MMAB (metabolism of cobalamin associated B)
- SERPINE1 (serpin family E member 1)
- RFX2 (regulatory factor X2)
- SAMD4A (sterile alpha motif domain containing 4A)
- EEF2 (eukaryotic translation elongation factor 2)
- SEPTIN9 (septin 9)
- BRD2 (bromodomain containing 2)
- FKBP5 (FKBP prolyl isomerase 5)
- SFTPA2 (surfactant protein A2)
- PLCB1 (phospholipase C beta 1)
- EGR1 (early growth response 1)
- SRRM2 (serine/arginine repetitive matrix 2)
- LIMCH1 (LIM and calponin homology domains 1)
- FLNB (filamin B)
- MAPKAPK2 (MAPK activated protein kinase 2)
- PER1 (period circadian regulator 1)
- EPAS1 (endothelial PAS domain protein 1)
- HMGA2 (high mobility group AT-hook 2)
- FOSB (FosB proto-oncogene, AP-1 transcription factor subunit)
- FOS (Fos proto-oncogene, AP-1 transcription factor subunit)
- RNF213 (ring finger protein 213)
- DDIT4 (DNA damage inducible transcript 4)
- WNK1 (WNK lysine deficient protein kinase 1)
- TANC2 (tetratricopeptide repeat, ankyrin repeat and coiled-coil containing 2)
- MBNL1 (muscleblind like splicing regulator 1)
- DOCK5 (dedicator of cytokinesis 5)
- RERE (arginine-glutamic acid dipeptide repeats)
- PTPRG (protein tyrosine phosphatase receptor type G)
- CDH11 (cadherin 11)
- SPTAN1 (spectrin alpha, non-erythrocytic 1)
- ERGIC1 (endoplasmic reticulum-golgi intermediate compartment 1)
- IGF2 (insulin like growth factor 2)
- ESYT2 (extended synaptotagmin 2)
- MYH9 (myosin heavy chain 9)
- P4HB (prolyl 4-hydroxylase subunit beta)
- PDE4D (phosphodiesterase 4D)
- PPP1R15A (protein phosphatase 1 regulatory subunit 15A)
- LOC102724023 (glutamine amidotransferase class 1 domain containing 3B)
- CNIH3 (cornichon family AMPA receptor auxiliary protein 3)
- ARHGEF10 (Rho guanine nucleotide exchange factor 10)
- PITPNC1 (phosphatidylinositol transfer protein cytoplasmic 1)
- SHB (SH2 domain containing adaptor protein B)
- FRY (FRY microtubule binding protein)
- OBSCN (obscurin, cytoskeletal calmodulin and titin-interacting RhoGEF)
- CD55 (CD55 molecule (Cromer blood group))
- AOPEP (aminopeptidase O (putative))
- DIP2C (DIP2 acetate--CoA ligase C (putative))
- PRKCA (protein kinase C alpha)
- KLHL29 (kelch like family member 29)
- NEBL (nebulette)
- KMT2D (lysine methyltransferase 2D)
- TCIM (transcriptional and immune response regulator)
- GALNT2 (polypeptide N-acetylgalactosaminyltransferase 2)
- FAM193B (family with sequence similarity 193 member B)
- SEMA4A (semaphorin 4A)
- TPM3 (tropomyosin 3)
- DYRK3 (dual specificity tyrosine phosphorylation regulated kinase 3)
- ATP2A2 (ATPase sarcoplasmic/endoplasmic reticulum Ca2+ transporting 2)
- PLEC (plectin)
- TTC3 (tetratricopeptide repeat domain 3)
- USP8 (ubiquitin specific peptidase 8)
- GFPT1 (glutamine--fructose-6-phosphate transaminase 1)
- NCOA3 (nuclear receptor coactivator 3)
- NALF1 (NALCN channel auxiliary factor 1)
- CLIC4 (CLIC family member 4)
- TOM1L2 (target of myb1 like 2 membrane trafficking protein)
- CTBP2 (C-terminal binding protein 2)
- TBC1D8 (TBC1 domain family member 8)
- IMMP2L (inner mitochondrial membrane peptidase subunit 2)
- NCOR2 (nuclear receptor corepressor 2)
- SRGAP1 (SLIT-ROBO Rho GTPase activating protein 1)
- NFE2L1 (NFE2 like bZIP transcription factor 1)

Decreased expression (100):
- PTGS2 (prostaglandin-endoperoxide synthase 2)
- GAPDH (glyceraldehyde-3-phosphate dehydrogenase)
- CYP1B1 (cytochrome P450 family 1 subfamily B member 1)
- ITGA1 (integrin subunit alpha 1)
- CXCL8 (C-X-C motif chemokine ligand 8)
- HSPA5 (heat shock protein family A (Hsp70) member 5)
- SQSTM1 (sequestosome 1)
- NAMPT (nicotinamide phosphoribosyltransferase)
- ITGA2 (integrin subunit alpha 2)
- HIF1A (hypoxia inducible factor 1 subunit alpha)
- FTH1 (ferritin heavy chain 1)
- RBPJ (recombination signal binding protein for immunoglobulin kappa J region)
- CANX (calnexin)
- AHR (aryl hydrocarbon receptor)
- GLIS3 (GLIS family zinc finger 3)
- ERO1A (endoplasmic reticulum oxidoreductase 1 alpha)
- VIM (vimentin)
- FNBP1 (formin binding protein 1)
- DCBLD2 (discoidin, CUB and LCCL domain containing 2)
- OSMR (oncostatin M receptor)
- MAP1B (microtubule associated protein 1B)
- HSP90AB1 (heat shock protein 90 alpha family class B member 1)
- ASPH (aspartate beta-hydroxylase)
- FNDC3B (fibronectin type III domain containing 3B)
- CD44 (CD44 molecule (IN blood group))
- SYT1 (synaptotagmin 1)
- NRP1 (neuropilin 1)
- YWHAZ (tyrosine 3-monooxygenase/tryptophan 5-monooxygenase activation protein zeta)
- TRIO (trio Rho guanine nucleotide exchange factor)
- GBE1 (1,4-alpha-glucan branching enzyme 1)
- PELO (pelota mRNA surveillance and ribosome rescue factor)
- MCTP2 (multiple C2 and transmembrane domain containing 2)
- ETV1 (ETS variant transcription factor 1)
- PRRC2C (proline rich coiled-coil 2C)
- NPM1 (nucleophosmin 1)
- LCORL (ligand dependent nuclear receptor corepressor like)
- RPS6 (ribosomal protein S6)
- ETNK1 (ethanolamine kinase 1)
- RTN4 (reticulon 4)
- OGA (O-GlcNAcase)
- S100A6 (S100 calcium binding protein A6)
- B4GALT5 (beta-1,4-galactosyltransferase 5)
- EXT1 (exostosin glycosyltransferase 1)
- TMEM156 (transmembrane protein 156)
- TXNRD1 (thioredoxin reductase 1)
- CAB39 (calcium binding protein 39)
- TAX1BP1 (Tax1 binding protein 1)
- PTMA (prothymosin alpha)
- CENPF (centromere protein F)
- CDCP1 (CUB domain containing protein 1)
- PTBP3 (polypyrimidine tract binding protein 3)
- WDR45B (WD repeat domain 45B)
- FBXW11 (F-box and WD repeat domain containing 11)
- PTK2 (protein tyrosine kinase 2)
- HSP90AA1 (heat shock protein 90 alpha family class A member 1)
- MAP4K4 (mitogen-activated protein kinase kinase kinase kinase 4)
- GNAS (GNAS complex locus)
- PHLDA1 (pleckstrin homology like domain family A member 1)
- RICTOR (RPTOR independent companion of MTOR complex 2)
- FOXP1 (forkhead box P1)
- ZNF292 (zinc finger protein 292)
- CDC73 (cell division cycle 73)
- SPAG9 (sperm associated antigen 9)
- PKM (pyruvate kinase M1/2)
- ETV6 (ETS variant transcription factor 6)
- TM9SF3 (transmembrane 9 superfamily member 3)
- KLHL5 (kelch like family member 5)
- RBM39 (RNA binding motif protein 39)
- SMOX (spermine oxidase)
- NRIP1 (nuclear receptor interacting protein 1)
- MAP3K2 (mitogen-activated protein kinase kinase kinase 2)
- ZFR (zinc finger RNA binding protein)
- NEK7 (NIMA related kinase 7)
- NPEPPS (aminopeptidase puromycin sensitive)
- COG5 (component of oligomeric golgi complex 5)
- TMEM263 (transmembrane protein 263)
- SYNJ2 (synaptojanin 2)
- HMGA1 (high mobility group AT-hook 1)
- MAP4K5 (mitogen-activated protein kinase kinase kinase kinase 5)
- FTL (ferritin light chain)
- TMSB10 (thymosin beta 10)
- RAB31 (RAB31, member RAS oncogene family)
- IER3 (immediate early response 3)
- DST (dystonin)
- PNISR (PNN interacting serine and arginine rich protein)
- NAP1L1 (nucleosome assembly protein 1 like 1)
- USP3 (ubiquitin specific peptidase 3)
- CNOT2 (CCR4-NOT transcription complex subunit 2)
- TAF1D (TATA-box binding protein associated factor, RNA polymerase I subunit D)
- STAU1 (staufen double-stranded RNA binding protein 1)
- TMEM165 (transmembrane protein 165)
- RAB1A (RAB1A, member RAS oncogene family)
- TMSB4X (thymosin beta 4 X-linked)
- ARID2 (AT-rich interaction domain 2)
- EREG (epiregulin)
- CLINT1 (clathrin interactor 1)
- MARCHF6 (membrane associated ring-CH-type finger 6)
- UBE2K (ubiquitin conjugating enzyme E2 K)
- ARHGAP35 (Rho GTPase activating protein 35)
- MNAT1 (MNAT1 component of CDK activating kinase)

Gene list: Triamcinolone_SW 900
Triamcinolone perturbation in SW 900 cell line (Tahoe Therapeutics)
